NUDT17
Homo sapiens, CM4AI KOLF21J CRISPRi Gene Perturbation Atlas, Harmonizome

Up-regulated genes (268):
OR2L2 TBC1D7-LOC100130357 MYBPHL SLC23A3 GATA4 USP43 YAE1 MRPL48 POM121L2 TM9SF4 POLR1D ZBTB42 CCDC107 KCNT1 UCN3 KLF2 GAPDH TRIM55 SLC18A3 H2AC17 IRAG2 ENPP6 ANKRD33B GNAT3 ZNF71
OR6B1 MRC1 GFRA3 SFXN1 UBE2U CHRFAM7A NSFL1C RASAL3 MAG CLCNKB PSG2 TAL1 KRT3 AMPD1 REEP6 DEFB109B CROCC2 LY6K IL36G SERPIND1 SPAAR KRTCAP2 STARD6 KLHL33 ELSPBP1
UFD1 DIPK1C LIPJ NLGN2 MGP NOTCH2NLB SFTA2 WDR37 EFCAB12 TMEM191B GATA5 GPD1 TDRD9 SPON2 AGAP2 CD300LG TSPAN4 MAB21L2 GRIA2 MAP3K19 INKA2 GFAP TMEM235 GH2 SOSTDC1
ENTPD4 SNTN CA2 C11orf91 OR8D4 IMPG1 ACTL8 BRSK1 RORC NOX1 LBX2 CD22 ALKBH4 POLR2H FAM131C MTUS1 DHRS11 TMPRSS15 ADRM1 ITGAD TBCC ABHD1 SHMT2 COMP ELOVL2
OR5P3 ELOA2 CGN GARIN5B NOTCH3 PF4V1 TKTL1 FYRD1 MARCHF5 IMPG2 APOC4 TMEM119 GBP4 SIGLECL1 MBD3L3 MAGEC3 XAF1 ANGPTL8 TNFRSF9 PKHD1L1 GRM2 MS4A13 IL5 PPP2R1A SKOR2
CFAP119 WNT8A PKMYT1 KLK6 NEDD8 DEFB108B DDT BRD3OS CHST5 SLITRK1 RUMY2 NPPB TEX13C TRPM7 SERPINA12 PDZD9 VIT OR2B6 RGSL1 IL37 BATF RANBP3 PFN4 CALHM5 CCER2
EVPL GPR83 PCDHGC5 PRM1 H3C3 ID3 TRPV6 CHRNB2 CAPZB POTEI PNLIPRP1 TRIM58 KGD4 SPMIP11 HRH1 PLPP4 DLK1 LAMB3 SPINT1 TMEM115 DLX5 LRRN4CL MYDGF SYT15 GIMAP4
GAD1 DNMT1 AQP8 RPL37A TWIST1 ZNF648 GRM6 LAMP5 ST18 UBQLNL S100A5 PEAR1 PRB4 CRYGN LANCL3 BLNK WEE2 NRN1 CLIP4 PLCXD2 FTSJ3 CER1 NUTM2A ANKRD40CL FOLH1
NRROS B3GNT3 DLX2 MKRN3 OR1I1 PFN1 UBE2L5 TEX12 OR52H1 NGB CAPS UQCR10 KIF25 CD63 EHD4 NEUROD2 NECAP2 MEIG1 RNF222 SH2D6 PRKCSH PAICS IL36R TPST2 DAW1
ASB4 RPL38 DRC5 STX17 EIF3K TCAF2 GJB4 EIF3L ENTPD8 DERL3 AFP CARNS1 TMEM216 PCDHA5 NMUR1 CACNA1S GPS2 BMP5 SPINK9 OR10A2 TEX19 PRKD3 CHD4 SIGLEC7 GPR142
CYP3A4 DCD PDIA2 PNMA5 HK3 CASS4 DOK7 SPATA9 PRSS54 TSGA13 RNF111 COX6A1 AKR1C8 LRRN4 BTG4 ROPN1 CFAP206 KCNU1
